ADA2
Homo sapiens, Enrichr library LINCS L1000 CRISPR KO Consensus Sigs

Set type: genes differentially expressed after knockdown, knockout, mutation or overexpression of the named gene
Resource: https://maayanlab.cloud/sigcom-lincs/#/Download

Up-regulated or higher (243):
PBX3, RBPMS, HOXC6, PLN, TYRP1, IFRD2, LMNB2, SERPINB6, NEIL3, KDM5D, DPYD, PSIP1, MMP12, DPYSL3, ENPP2, GINS1, POLE2, BIRC5, SPARCL1, GSTT1, LYZ, TRIP13, AGR2, MTHFD1, SSBP2,
HPGD, MYBL2, SRM, FKBP5, COL3A1, MTUS1, PIP4K2B, HBB, TKT, ALDH1A2, STMN1, MYH11, TDP1, NES, PCGF2, PRKDC, BCHE, LIG1, NDN, CD200, NCAPG2, SALL2, FILIP1L, APEX1, THYN1,
TBC1D16, RBM3, DUOX2, GTSE1, MOXD1, PRKD3, FCGBP, CCNA2, GAL, CDC45, CD164, FAM13A, KRT20, FGFR1, SUCLG2, HNRNPA3, GPA33, SLC25A6, OIP5, FANCG, PBX1, KIF18B, DHFR, CXCL14, PAFAH1B3,
RNASEH2A, MCF2L, SV2A, UGT2B17, PLAC8, ASPM, BDH1, FBP1, SLC35A5, EGLN3, CDC25B, IGFBP5, LAMA4, CPE, OLFM1, SHOX2, SLC2A4RG, ASH2L, MMP3, CXCL12, EPS8, SLC37A4, PTGER3, UBL4A, BCLAF1,
NCKIPSD, BMPR1A, FANCL, TNC, RET, BCL11A, PHB2, CDKN2C, LMO3, LSM2, DEK, NANOG, PER3, PDLIM3, RPS4Y1, SPARC, ADCY3, ALDOA, TOP2A, NRN1, HMGB1, ADORA2B, FOXM1, GINS2, PSMC3,
PSRC1, CPVL, ADGRL3, HDAC3, POLD1, XPO7, CD302, KANK2, MCM5, EIF3K, SDC2, FBXO5, NR2F1, EIF4EBP1, NME4, CASP10, PRMT1, FBL, CD320, ZMYM3, HOXB2, CBR3, RBMX, TFF1, CENPX,
REEP1, CENPF, SPRED2, DLGAP5, RGS5, RANBP1, TRMT5, PRDX2, A2M, MCM6, ACAT2, CEACAM5, NT5DC2, COQ2, OAZ1, CHEK2, PTGIS, HAUS7, MAB21L2, RNF130, ATP10B, IMPA2, CLCA1, SPC25, TIMP3,
SELENOP, LMNB1, DLK1, NQO2, SNRPB, POLA1, COL1A2, ASF1B, CDC25C, COLEC12, AURKA, GPC3, ENO1, CAD, AURKB, KIF20A, ACKR3, MAP7, DHRS3, CD99, NCAPH, ICMT, TMEM204, KIF15, NPTX2,
BRCA1, KLHL23, SPRY1, ILK, SUB1, PCSK1, ASCL1, CEBPA, NOVA1, SLC19A1, SUMO3, ETFB, FABP6, NTS, NCAPD2, RPS6KA1, SNRPA, SPINK2, ZEB1, B4GAT1, ACOX2, FKTN, OGFOD3, HADH, CDCA3,
CCNF, IMPDH2, SNRNP25, MEP1A, ACTG2, MYO5C, TRIM28, NCAPD3, DHRS11, LOXL1, PRMT2, FXYD6, STON1, SRSF1, DCHS1, NELL2, JADE2, MAP2K6

Down-regulated or lower (243):
GLRX STK26 IER3 KRT23 PTP4A1 KLK5 TPP1 NOTCH1 PLAAT3 SMAD7 ENC1 HMOX1 HSPH1 TGFA COBL RRAGD INHBA OPTN IL1B BIRC3 PPBP BTG2 PLAU ATF3 TOB1
SERPINB2 PLAUR RND3 TPD52L1 IGF2R IFI6 NMRK1 KLK6 CHAC1 BAMBI SLC31A2 RALA MT1G HSPA1A DEFB1 MT1H CNOT4 ITGAM PEG10 KRT19 SERPINB5 NEU1 KLK11 AHNAK CRCT1
PFN2 PERP EREG PLAAT4 CCN2 MLLT11 ANXA1 TNFRSF12A SLC30A1 CX3CR1 CTH ACSL1 S100A12 PTK2B TM4SF1 KLK10 CCN3 HDAC9 SGK1 TNFRSF10B AKAP12 PMAIP1 TAX1BP3 TCN1 PLK2
SMURF2 ADIRF TFPI2 RRAGC HBEGF SLPI GRN GALNT1 IGF1R GADD45A WASL F3 CSTA ALOX5 CXCL8 DDIT4 KRT5 EVI2A DNAJB2 G0S2 NCF2 HSPB1 RAB9A DEFA4 PICALM
CAPN1 ADAM8 DSP CCL20 SLC3A2 ALDH7A1 PTHLH FNDC3B SCN3A S100A6 CEBPB BCL3 CTSD TUFT1 CXCL5 HSPB8 DUSP14 LGALS3 FCN1 ASNS ARL8B ZBED2 P4HA2 AOC1 CYBA
ALDH8A1 STXBP2 IL1A TPSB2 MICAL2 MICB SERPINE2 OFD1 AKAP9 AREG CRISP3 ARL4C SRPK2 BTG1 LCN2 SCPEP1 SAT1 IL32 PPP1R15A MINK1 DUSP5 SDC4 RELB MAP1LC3B RNF167
CLIC3 TNNT1 CEACAM8 UPK1B NPC1 ARHGEF2 LTF GPNMB SLC2A6 HTRA1 S100A10 KLHL24 DNAJB9 SFN COL11A1 PTPN12 RGS4 MT1HL1 JUNB ATP6V1C1 PENK VTCN1 RGS2 BIK LAMC2
BPGM HSPA6 CDKN1A TACSTD2 KYNU ISG20 ZFP36 CAPN3 IER5 DSG2 GABRP TGIF1 SIK1 PHLDA1 KRT15 RC3H2 EGR1 CD59 DDIT3 PRKCI GPRC5A CFB GPR137B CLDN7 FTH1
ADAM10 ADCY7 CSRP1 SERPINE1 VEGFA THBS1 RIT1 MT1E MFAP3L S100A9 CYP1B1 TIPARP TIMM22 MMP7 SQSTM1 KLF10 KRT7 PTGS2 ANXA3 AMOTL2 GNLY APOD CRYAB S100A11 NAV3
S100A8 DKK1 JAG1 KRT14 UPP1 RRAD IFI27 TPSAB1 STC2 S100P SLC38A1 KRT17 BBX MT1X IL1RN TRIM29 MAP4K4 ZEB2
